Set: CPC015 HEPG2 6H-proscillaridin a-10.0
Species: Homo sapiens
Database: Enrichr library LINCS L1000 Chem Pert
Set type: genes differentially expressed after treatment with a drug or compound
Resource: https://clue.io/

Up-regulated or higher (80):
- ABCA5 (ATP binding cassette subfamily A member 5)
- ABCD3 (ATP binding cassette subfamily D member 3)
- ABHD2 (abhydrolase domain containing 2, acylglycerol lipase)
- ACKR4 (atypical chemokine receptor 4)
- ADRA2A (adrenoceptor alpha 2A)
- AGRN (agrin)
- AK2 (adenylate kinase 2)
- AKIRIN2-AS1
- AKR1A1 (aldo-keto reductase family 1 member A1)
- AKTIP (AKT interacting protein)
- ALDH7A1 (aldehyde dehydrogenase 7 family member A1)
- AMPD1 (adenosine monophosphate deaminase 1)
- APOC4 (apolipoprotein C4)
- AQP1 (aquaporin 1 (Colton blood group))
- ARHGAP25 (Rho GTPase activating protein 25)
- ASCL1 (achaete-scute family bHLH transcription factor 1)
- ASGR2 (asialoglycoprotein receptor 2)
- ASS1 (argininosuccinate synthase 1)
- ATP11A (ATPase phospholipid transporting 11A)
- ATXN10 (ataxin 10)
- BBX (BBX high mobility group box domain containing)
- BCL6 (BCL6 transcription repressor)
- BTD (biotinidase)
- C11orf71 (chromosome 11 open reading frame 71)
- CA14 (carbonic anhydrase 14)
- CAPN10 (calpain 10)
- CAPRIN1 (cell cycle associated protein 1)
- CARMIL1 (capping protein regulator and myosin 1 linker 1)
- CCDC59 (coiled-coil domain containing 59)
- CCL18 (C-C motif chemokine ligand 18)
- CD6 (CD6 molecule)
- CGREF1 (cell growth regulator with EF-hand domain 1)
- CHD8 (chromodomain helicase DNA binding protein 8)
- CISD1 (CDGSH iron sulfur domain 1)
- CMPK1 (cytidine/uridine monophosphate kinase 1)
- CPNE3 (copine 3)
- DMWD (DM1 locus, WD repeat containing)
- DRD1 (dopamine receptor D1)
- EIF2S2 (eukaryotic translation initiation factor 2 subunit beta)
- EPOR (erythropoietin receptor)
- FCGR2C (Fc gamma receptor IIc (gene/pseudogene))
- FGA (fibrinogen alpha chain)
- GM2A (ganglioside GM2 activator)
- GNG5 (G protein subunit gamma 5)
- GSDME (gasdermin E)
- GTF2E2 (general transcription factor IIE subunit 2)
- H4C4 (H4 clustered histone 4)
- HDAC6 (histone deacetylase 6)
- IKBKE (inhibitor of nuclear factor kappa B kinase subunit epsilon)
- JPT2 (Jupiter microtubule associated homolog 2)
- KAZN (kazrin, periplakin interacting protein)
- KIF5C (kinesin family member 5C)
- NABP1 (nucleic acid binding protein 1)
- NIPSNAP1 (nipsnap homolog 1)
- NUSAP1 (nucleolar and spindle associated protein 1)
- OGFOD2 (2-oxoglutarate and iron dependent oxygenase domain containing 2)
- PAX8 (paired box 8)
- PLXND1 (plexin D1)
- PPIL2 (peptidylprolyl isomerase like 2)
- PPP1CA (protein phosphatase 1 catalytic subunit alpha)
- PRCP (prolylcarboxypeptidase)
- PRKAR1A (protein kinase cAMP-dependent type I regulatory subunit alpha)
- PRKAR1B (protein kinase cAMP-dependent type I regulatory subunit beta)
- REX1BD (required for excision 1-B domain containing)
- SESN1 (sestrin 1)
- SHTN1 (shootin 1)
- SIRT3 (sirtuin 3)
- SMYD3 (SET and MYND domain containing 3)
- SPAG1 (sperm associated antigen 1)
- SSBP2 (single stranded DNA binding protein 2)
- TMEM267 (transmembrane protein 267)
- UBQLN2 (ubiquilin 2)
- UTP14A (UTP14A small subunit processome component)
- ZC3H7B (zinc finger CCCH-type containing 7B)
- ZNF787 (zinc finger protein 787)
- ZNF79 (zinc finger protein 79)
- ZNHIT3 (zinc finger HIT-type containing 3)
- ZNHIT6 (zinc finger HIT-type containing 6)
- ZSCAN18 (zinc finger and SCAN domain containing 18)
- ZSCAN2 (zinc finger and SCAN domain containing 2)

Down-regulated or lower (53):
GJB3 IGFBP6 ENOPH1 MRFAP1L1 REEP4 KCNJ12 PRDX4 HLA-DRA CD81 DNAH6 EID1 MELK EML3 BIRC3 ABCG1 AOX1 DOCK6 BSPRY TGM2 ATN1 EDA2R NR2E3 KERA CLN3 DERA
BNC2 HSPH1 BMP7 EPRS1 GLRA3 TMEM109 ILF2 ANKRD12 PRDX3 HSP90B1 IGHM FOXC2 CENPC RPL18 ASMTL TNFRSF21 PKLR ADAMTS8 RREB1 HFE PVALB EGFR CHIC2 ANKRA2 ZNF586
PVR DICER1 ASF1A
